Set: BRD-K22010301_-666_A375_6.0_h_10.0_um
Species: Homo sapiens
Database: Harmonizome dataset LINCS L1000 CMAP Signatures of Differentially Expressed Genes for Small Molecules
Set type: small molecule perturbation
Association: gene-small molecule associations by differential expression of gene following small molecule perturbation
Measurement: gene expression by L1000 assay

Increased expression (63):
- 1060P11.3
- ABLIM1 (actin binding LIM protein 1)
- AKR1C1 (aldo-keto reductase family 1 member C1)
- AKR1C2 (aldo-keto reductase family 1 member C2)
- ATF3 (activating transcription factor 3)
- BAG3 (BAG cochaperone 3)
- BTG2 (BTG anti-proliferation factor 2)
- CA1 (carbonic anhydrase 1)
- CD163 (CD163 molecule)
- CD300A (CD300a molecule)
- CD55 (CD55 molecule (Cromer blood group))
- CDKN1A (cyclin dependent kinase inhibitor 1A)
- CEACAM7 (CEA cell adhesion molecule 7)
- CHI3L1 (chitinase 3 like 1)
- CLU (clusterin)
- CREM (cAMP responsive element modulator)
- DDIT4 (DNA damage inducible transcript 4)
- DNAJB1 (DnaJ heat shock protein family (Hsp40) member B1)
- DNAJB9 (DnaJ heat shock protein family (Hsp40) member B9)
- DOK5 (docking protein 5)
- FCGBP (Fc gamma binding protein)
- FHL2 (four and a half LIM domains 2)
- FXYD6 (FXYD domain containing ion transport regulator 6)
- GADD45A (growth arrest and DNA damage inducible alpha)
- GADD45B (growth arrest and DNA damage inducible beta)
- GCLM (glutamate-cysteine ligase modifier subunit)
- GLUL (glutamate-ammonia ligase)
- H2BC12 (H2B clustered histone 12)
- H2BC12L (H2B clustered histone 12 like)
- HILPDA (hypoxia inducible lipid droplet associated)
- HMOX1 (heme oxygenase 1)
- HSPA1A (heat shock protein family A (Hsp70) member 1A)
- HSPA6 (heat shock protein family A (Hsp70) member 6)
- HSPH1 (heat shock protein family H (Hsp110) member 1)
- HTATIP2 (HIV-1 Tat interactive protein 2)
- IER5 (immediate early response 5)
- IGFBP5 (insulin like growth factor binding protein 5)
- IL10RA (interleukin 10 receptor subunit alpha)
- KLF11 (KLF transcription factor 11)
- LY96 (lymphocyte antigen 96)
- MAOB (monoamine oxidase B)
- MEG3 (maternally expressed 3)
- MYC (MYC proto-oncogene, bHLH transcription factor)
- NAMPT (nicotinamide phosphoribosyltransferase)
- OSER1 (oxidative stress responsive serine rich 1)
- PMAIP1 (phorbol-12-myristate-13-acetate-induced protein 1)
- RARRES2 (retinoic acid receptor responder 2)
- RGS2 (regulator of G protein signaling 2)
- RNMT (RNA guanine-7 methyltransferase)
- S100A8 (S100 calcium binding protein A8)
- SAMSN1 (SAM domain, SH3 domain and nuclear localization signals 1)
- SAT1 (spermidine/spermine N1-acetyltransferase 1)
- SELENBP1 (selenium binding protein 1)
- SLC24A3 (solute carrier family 24 member 3)
- SLC30A1 (solute carrier family 30 member 1)
- SLC7A11 (solute carrier family 7 member 11)
- SRGN (serglycin)
- TANK (TRAF family member associated NFKB activator)
- TXNL4B (thioredoxin like 4B)
- TXNRD1 (thioredoxin reductase 1)
- TYROBP (transmembrane immune signaling adaptor TYROBP)
- ZFP36 (ZFP36 zinc finger CCCH-type)
- ZNF423 (zinc finger protein 423)

Decreased expression (48):
- AGTR1 (angiotensin II receptor type 1)
- NFIB (nuclear factor I B)
- LGALS3BP (galectin 3 binding protein)
- DLGAP5 (DLG associated protein 5)
- IMPDH2 (inosine monophosphate dehydrogenase 2)
- CTSC (cathepsin C)
- MET (MET proto-oncogene, receptor tyrosine kinase)
- MKI67 (marker of proliferation Ki-67)
- PACSIN2 (protein kinase C and casein kinase substrate in neurons 2)
- DKK1 (dickkopf Wnt signaling pathway inhibitor 1)
- TIMM9 (translocase of inner mitochondrial membrane 9)
- RHOBTB3 (Rho related BTB domain containing 3)
- MRPL12 (mitochondrial ribosomal protein L12)
- S100A10 (S100 calcium binding protein A10)
- GTSE1 (G2 and S-phase expressed 1)
- OXLD1 (oxidoreductase like domain containing 1)
- ATP5F1D (ATP synthase F1 subunit delta)
- CEMIP2 (cell migration inducing hyaluronidase 2)
- COL4A2 (collagen type IV alpha 2 chain)
- TGFBR2 (transforming growth factor beta receptor 2)
- PRAME (PRAME nuclear receptor transcriptional regulator)
- CDC25B (cell division cycle 25B)
- IGFBP3 (insulin like growth factor binding protein 3)
- TGFB1 (transforming growth factor beta 1)
- PLPP2 (phospholipid phosphatase 2)
- PEBP1 (phosphatidylethanolamine binding protein 1)
- TM4SF1 (transmembrane 4 L six family member 1)
- ITGA6 (integrin subunit alpha 6)
- PRSS23 (serine protease 23)
- MYOF (myoferlin)
- CCND1 (cyclin D1)
- JADE2 (jade family PHD finger 2)
- LAMB1 (laminin subunit beta 1)
- SLC3A1 (solute carrier family 3 member 1)
- TOP2A (DNA topoisomerase II alpha)
- SRPX (sushi repeat containing protein X-linked)
- PLK1 (polo like kinase 1)
- MOK (MOK protein kinase)
- CENPA (centromere protein A)
- CALD1 (caldesmon 1)
- UBE2C (ubiquitin conjugating enzyme E2 C)
- CCNA2 (cyclin A2)
- LAMC1 (laminin subunit gamma 1)
- CEP55 (centrosomal protein 55)
- PPARG (peroxisome proliferator activated receptor gamma)
- GNG11 (G protein subunit gamma 11)
- SPARC (secreted protein acidic and cysteine rich)
- ALCAM (activated leukocyte cell adhesion molecule)
